# BRD-K68174511_torin-2_MCF7_24_h_0.04_um

Organism: Homo sapiens
Source: Harmonizome dataset LINCS L1000 CMAP Signatures of Differentially Expressed Genes for Small Molecules
Set type: small molecule perturbation
Association: gene-small molecule associations by differential expression of gene following small molecule perturbation
Measurement: gene expression by L1000 assay

Increased expression (47):
1060P11.3, AGTR1, ALDH1A1, ANK3, AQP3, BTG1, C1QB, CBLB, CHN1, CITED2, CLEC3B, CP, CRISP3, CYP1A1, EFNA1, EIF4B, EPAS1, ERBB3, FGF13, FOXO4, FZD6, GATA2, GLUL, GPX3, H2AZ2,
HECA, HMOX1, HSD17B11, KDM5B, MARCHF6, MARCKS, NEAT1, NEDD9, NUPR1, PDE2A, PSPH, RASGRP1, RGS5, RNASE1, SAT1, SELENOP, SNHG32, ST6GALNAC2, STAB1, TACSTD2, TNFSF10, TSPAN7

Decreased expression (17):
CDC25A, CDC6, CTPS1, CX3CR1, EREG, FASN, FEN1, GAS1, HMGA2, LAT2, MELK, MYBL2, NEFH, RAD51C, RRM2, RUBCNL, S100A8
